Set: Embryonic Extraembryonic Lineages Embryos GSE100862 1
Species: Homo sapiens
Database: Enrichr library RNAseq Automatic GEO Signatures Human
Study: GSE100862
Set type: genes differentially expressed between conditions of a GEO RNA-seq study

Up-regulated or higher (250):
RELN, SERINC5, ASMTL, SPATC1L, H1-3, PTPN7, SCTR, GASK1B, ANXA1, MSX2, PWP2, CLDN4, SHISA2, FBLN2, LGR5, PALM2AKAP2, ACTC1, TSPO, CTC-360G5.8, CSRP1, NCF1B, NGFR, NPNT, AC006042.8, CXCR4,
LGALS1, MYOF, COL9A3, SPAG9, RP11-848G14.5, PLD1, CAVIN1, NDUFS4, TPK1, ADCY5, MTRNR2L12, NT5C2, CCN2, AC008522.1, NPPB, KCNJ16, LHX1, MGMT, GOLGA6A, MICB, APOBEC3H, BAGE2, COL5A2, TRDN, GCNT4,
RGS5, RPL36A, COLEC12, YOD1, UQCRFS1P1, BGN, C5, VTN, GRAMD1B, PRAF2, EDA, GNG12, PCSK9, BMP2, SUFU, AHDC1, RP11-458D21.5, CST1, SLC7A3, LGALS3BP, ANKRD1, MTRNR2L6, LRRN4, FILIP1, USP32,
DPYD, RP11-619A10.1, LRIG3, ADM, PLEKHA4, RHOC, RCAN2, LMX1B, APOA1, SEC14L1, DNM1P51, QPCT, IHH, GATA6, ANXA2, CACNA1E, OR2A1, SLCO2A1, PORCN, FOXQ1, VIM, GATA4, SPECC1L-ADORA2A, SPOCK3, RP11-77K12.1,
ACE2, IER5, PIK3R5, RP11-212D19.4, MBNL2, ECM1, GATA3, GOLGA6C, FAM153CP, FN1, ALPP, ARHGAP25, UQCR10, MMP23A, LMNA, OCEL1, TMTC2, SARAF, IGFBP6, RPL23, HSPB1, H3C11, RARG, HOXB1, HECA,
IGIP, RUMY3, IFITM1, MYL7, HNF4A, ERBB4, USP44, TAF1D, SOX17, CTD-2583A14.9, ALPK2, RGS3, CYP26A1, RPL13, PPDPF, MTND2P28, DGKK, WFIKKN1, CHST2, ANKRD13C, MYL4, CORO7, GATM, KCNK1, SLC39A4,
SMIM1, PURA, LYRM9, SBK2, HSPG2, AC009133.22, NRP1, CDKN2B, APOB, ZNF248, MYL3, RAB43, MMP15, TAGLN, LIFR, IGFBP5, H2AC14, S100A16, TCIM, PGM1, CYP4F2, MUC12, ISG15, SUSD1, APOA2,
LCP1, HERC3, TCAP, NLRP4, RAPSN, H2AC16, PITX1, NPHP3-ACAD11, RAB17, CD82, TZMP1, S100A10, MS4A10, DIO3, RPL37, CTDSPL, KBTBD11-OT1, COL11A1, GAL3ST3, MTNR1A, CCDC81, FOLR1, MTRNR2L8, MTRNR2L1, SCD5,
CENPH, COL6A6, ZNF177, LIPH, HYDIN2, TNNC1, MAMDC2, IFIT2, SLC25A4, MEIS1, ACTG2, ALDH8A1, NT5DC1, DHRS3, CASR, BMP6, HSPA1A, GJA5, SYT7, NR1I3, AQP4, FLRT3, SULT1A1, RNASE1, ZNF484,
GAL3ST1, LY6E, N4BP3, TNFRSF12A, EPSTI1, SLC40A1, LIX1L, RP11-295K3.1, RUMY1, FOXJ1, CLDN19, ACTA1, DUSP4, BEST2, FAM217A, IL32, LY75, COL4A1, ZBTB45P2, VIL1, RRAS, LMOD1, AC024592.12, GSN, MT-ND4L

Down-regulated or lower (250):
ABCA11P, ABCC9, AC004057.1, AC005517.3, AC006486.9, AC006538.4, ACAD8, AGAP13P, AL022067.1, AMDHD2, AMIGO2, ANGEL2, ANGPT1, ANK2, ANKRD36, ANO4, AP000347.2, AP5Z1, APCDD1, ARHGAP11B, ARL17A, ATP6V0D2, ATPSCKMT, BCO2, BHLHA9,
BTF3L4P2, C1QL1, C2orf42, C3orf80, C5orf24, C8orf34, CACNG5, CARMIL2, CAVIN3, CCDC142, CCDC177, CCDC92, CDHR2, CEMIP2, CEP43, CEP72, CFAP157, CHKB-CPT1B, CHRNA10, CIAO3, CICP14, CLUHP3, COL27A1, CPLX2, CPNE7,
CTC-429P9.4, CTD-3105H18.16, CYP26C1, CYP2B6, DACT1, DCAF16, DCAF4, DIDO1, DMD, DMTN, DNAJC11, DPYSL5, DRC2, DZANK1, EBF2, EFR3A, EPHX4, ESRRAP2, EXO5, FAM111A, FAM151A, FAM156A, FANCA, FBXL22, FGF14,
FGF5, FGF8, FRAT1, FSAF1, FZD10, FZD8, GAB4, GABBR1, GATA2, GFI1B, GLB1L3, GNGT2, GOLGA6L5P, GOLGA8K, GPCPD1, GPR50, GREM2, GRIN1, GTF2H2B, GTF2I, GTF2IP20, H4C15, HERC2P2, HERC2P4, HERC2P9,
HLA-DRB1, HPGD, HSPD1P11, ICOSLG, IL23A, INO80E, INTS6L, IQSEC2, JOSD2, KCNJ11, KCNQ3, KCTD15, KCTD8, KIAA1755, LCMT2, LDLRAD2, LEFTY1, LEFTY2, LENG8, LHX4, LIAT1, LLNLF-173C4.2, LRRC26, LRRC37A17P, LRRC37A4P,
LRRC4, LRRC8D, LYRM7, MANF, MAT2A, MECOM, MIPEPP3, MIXL1, MLLT6, MMP17, MOG, MSANTD2, MTRFR, MUM1, MYO1G, MYSM1, NAGK, NAIP, NCAM1, NDUFAF8, NICOL1, NLRP3, NME5, NODAL, NPDC1,
NPFFR2, NPIPA1, NSFP1, NUP42, ODC1, OGT, OR2A20P, PABIR2, PALS2, PARGP1, PCDHB1, PCDHGA2, PCSK1N, PIGM, PITX2, PKD2, PLA2G4E, PLBD1, PNISR, POC1B-GALNT4, POLR1HASP, POMZP3, PPCDC, PRSS12, QRICH2,
RAB11FIP1P1, RBBP9, REPS1, RGS16, ROBO2, RP1-95L4.4, RP11-1016B18.1, RP11-1070B7.1, RP11-119H12.4, RP11-134F2.8, RP11-206L10.2, RP11-216N14.7, RP11-231C18.3, RP11-235E17.2, RP11-259G18.1, RP11-335G20.7, RP11-34P13.16, RP11-449H3.3, RP11-468E2.4, RP11-478C6.5, RP11-562I5.1, RP11-597D13.7, RP11-75L1.2, RP11-927P21.7, RYR3,
SCARA3, SETD4, SFTPD, SKOR2, SLC16A9, SLC22A31, SLC37A1, SLC49A3, SMARCC2, SMIM43, SPDYE16, SPNS2, STAG3L2, STAG3L3, SULT1A3, TACC2, TADA2A, TARBP1, TBX22, TBXA2R, TCEA1P2, TENM4, TERT, TEX13B, TEX261,
TLX1, TMEM171, TREX2, TRIM66, TTC31, TTLL11, TUBB6, UTF1, WDPCP, XRCC2, ZBED11, ZBTB45P1, ZMYND10, ZNF33B, ZNF37BP, ZNF497, ZNF577, ZNF594, ZNF660, ZNF718, ZNF738, ZNF891, ZNG1F, ZSCAN12, ZSWIM5
